# K-252A

Organism: Homo sapiens
Source: Enrichr library LINCS L1000 Chem Pert Consensus Sigs
Set type: genes differentially expressed after treatment with a drug or compound
Resource: https://maayanlab.cloud/sigcom-lincs/#/Download

Up-regulated or higher (240):
CDC42EP3, SSPN, PPCS, LXN, PEG10, RGS5, TAP1, TOB1, GOLGA8H, ALB, ENPP1, ZNHIT3, SGCE, AREG, ZNF395, CYBRD1, SAMD4A, SIRPA, COL11A1, KLHL24, MEIS1, NDUFB5, ANXA4, KRT23, DNAJC12,
RRAS2, SESN1, CDKN1A, RFX5, SERPINA1, ADO, RGCC, IRS2, BTG1, CHST15, PNRC1, BTG2, CDH13, GOLGA5, SLC35E2B, PHF20, MAP3K7CL, RIPOR2, LMO2, ANKRA2, NPY1R, IL15, DGLUCY, PLN, MYLK,
GRK5, KRT7, PDCD4, CAMLG, SNAI2, ERLIN2, IMPDH2, SLC1A1, AKR1C3, ARMCX2, SAT1, ZFP36L2, LEPROT, SELENOP, ELF1, GREM1, DCPH1, GRB7, ADD3, PABPC4, ZMAT3, ZBED2, CXCL12, GSTM3, BEX4,
SLC38A2, YPEL5, NUP85, GSDME, CCNG2, MUC2, SMAD3, RASSF2, MID1, FILIP1L, MTUS1, HTATIP2, EGR2, SEMA6A, POSTN, PAN2, MST1, MT1E, TNFAIP1, SGK1, WSB1, CPS1, BLCAP, FOXN3, MGAT2,
SOX4, VCAN, RBKS, FGB, TNFRSF10B, GOLGA8A, KLF10, PIK3IP1, AMIGO2, SULF1, SMPDL3A, LMCD1, TM2D3, SUGCT, CHN2, LONP2, RNF44, PPP1R16B, ALCAM, KCNJ16, CCND2, MT1F, SUPV3L1, INPP1, NEK3,
EFNA1, MT1G, MT1HL1, CES2, CCDC92, RPS27L, FST, BASP1, TP53I3, AOX1, ACKR3, OXA1L, DUSP11, MOAP1, PDGFC, ACTG2, NDUFB1, THBS1, SNCA, ERBB2, CPE, ORAI3, DALRD3, KLHL9, TRIM8,
SLC30A1, TRIM22, CADM1, HEBP1, SLC2A10, GRN, P4HTM, HOXD1, RDH14, CCNG1, LBH, MT1H, IGBP1, SPATA20, GPR137B, INHBB, PLXNB2, CFB, IGF1R, WBP1L, AHR, GAS1, MAF, SC5D, NEDD9,
GJA1, MINPP1, ACTA2, CRIP1, POLD4, PROM1, LRRC41, AHNAK, ARMCX1, DAPK1, HSD17B2, PLSCR4, TKTL1, LDLRAD4, SCPEP1, PDGFD, GLRX, THBS2, OLFML2A, FAS, ADIRF, CRABP1, TMT1A, SOS2, GAS6,
PON2, FBXL12, TST, TNS3, ARHGAP29, PLK2, ZNF189, TF, GSPT2, MT1X, IER5, PTGER4, TMEM94, TM4SF4, ADAMTS5, HIGD2A, PFDN5, PSMB8, RECK, SLC25A6, ATP5MC2, DKK3, PCMTD2, AASDHPPT, SCAND1,
CDKN1B, DDB2, FDXR, CCDC90B, BICC1, CYFIP2, CXADR, TPM2, GPX1, CES1, PDGFA, RAP1GAP2, CLU, RARRES1, GAA

Down-regulated or lower (240):
IFRD1, C1S, CALR, GRIA2, AK1, HOMER2, MYBL2, KRT16, YWHAH, EIF4EBP1, PCOLCE2, LMO4, S100B, GLO1, S100A9, LEF1, SSRP1, KIF4A, OIP5, CRISP3, CHST11, CCNB2, LY6D, IMPDH1, RANBP1,
VLDLR, XPO7, ANP32E, S100A2, QPCT, ITGA6, EPB41L2, AQP3, XPOT, SLPI, LMNB1, GSPT1, MLPH, EFNB2, NQO2, STX1A, HOXB7, PI3, TACSTD2, RHOBTB3, DNM1, KLK11, MAGEA12, LAPTM4B, COL6A2,
RRP15, COG5, TPSAB1, CIT, PDAP1, DBF4, ASNS, CENPU, NAPA, CHCHD3, UBE2S, PITX1, CACYBP, DIRAS3, LPL, CDC45, RAB5C, CLEC5A, TXNRD1, S100P, ENO2, XAF1, MSX1, GRB14, NRCAM,
CENPF, PCSK1, BUD23, TCTN2, TACC3, CHI3L1, CLDN4, MMP1, S100A7, CBS, CHI3L2, NUP205, DNAJC7, NELL2, VSIG4, GFPT2, MMP12, ZIC1, SPINK5, CEACAM6, NQO1, C1QA, PMP22, RHOA, BCL2,
CNPY3, AP2S1, ATAD2, PRPF31, CD14, MCM3, ATP6V0E2, RFC2, MCM10, PRPF19, POLE2, HMOX1, HOXB6, NBL1, LTF, TCN1, GAL, CXCL8, ENG, BCLAF1, PSRC1, PGD, NFATC3, SPC25, PRKDC,
NAMPT, TMEM109, CDC6, OAZ1, CDCA3, IL7R, PSMD8, CKAP4, MELK, EZH2, SLIT2, EMP1, RCAN1, MPP1, CD320, TPSB2, SERPING1, MCM5, FUS, FOXM1, ACTN4, USP18, TPM4, CD163, DAZAP1,
NUP188, PLAUR, DNMT1, TMEM45A, FOXG1, SPP1, PSMG1, ASL, IGLL1, CXCL3, SH3BGRL3, PRIM2, RAD23A, RGS1, LAD1, ALDH1A2, GPATCH8, C1QB, TUBB, LCN2, PSAT1, CAPZB, PPID, NAV3, MYO10,
S100A8, AMD1, ODC1, SUMO3, SRP72, S100A12, SFN, SMYD3, LYZ, AMMECR1, PSMD1, KRT1, UBE2M, SLC7A11, TMEM158, PLBD1, CCNA2, PBK, MALL, TCL1A, NEFM, BCHE, TALDO1, CTSZ, PRAME,
COTL1, MAGEA6, CTSB, PSMC3, PDE3B, FOSL1, POLD2, BCAT1, LRBA, ACP5, GINS2, FABP7, FXYD5, ABHD2, PYCR1, ESRP1, ALOX5AP, AUTS2, LCK, AEBP1, RNF130, MLLT11, TIMELESS, GATAD2A, SAE1,
PTGDS, SRD5A1, LAMA4, CH25H, CD59, CXCL1, SMC4, PRMT1, ME1, MOCOS, PHGDH, AKR1B10, TPX2, EPHB2, BIRC5
